# Ivermectin_A-172

Organism: Homo sapiens
Source: Harmonizome dataset Tahoe Therapeutics Tahoe 100M Perturbation Atlas
Set type: drug perturbation
Association: gene-drug perturbation associations by differential expression of gene following drug perturbation
Measurement: gene expression by RNA-seq

Ivermectin perturbation in A-172 cell line (Tahoe Therapeutics)

Increased expression (100):
LOX, AKAP12, TRIO, DLG1, LOXL2, PODXL, KCNMA1, IGFBP3, APP, FLNB, SPTBN1, ERRFI1, STC1, THBS2, PLAT, ABCA1, FBN1, COL5A2, CD44, COL3A1, COL5A1, SLC39A11, TTC3, SERPINE1, IQGAP1,
SEPTIN9, FNIP1, PPFIBP1, BACE2, ANKRD36, DCBLD2, SMYD3, ELL2, ZEB1, SLC5A3, MYH9, ARL6IP1, CACNA2D3, SP3, TM4SF1, EGFR, APAF1, BNIP3L, FBXL7, ANO6, PSD3, GULP1, HERC4, LDHA, FNBP1,
PBX3, HIVEP3, TFPI, USP34, UAP1, TPR, SMG1, MBD5, DST, LAMC1, MBNL2, ADAMTS6, NUCKS1, AFDN, ZNF148, VMP1, PRELID2, AVL9, DIP2C, AKT3, NBAS, IL1RAP, ATP13A3, DYNC1H1, RHOBTB3,
CTSB, SIPA1L3, ARHGEF10, GLG1, NOTCH2, RNF169, YWHAQ, OGA, MARCHF6, IGF2BP3, ITCH, SBF2, RBM25, C1D, SNX27, SLC22A23, CANX, EZR, RASA2, PHC3, MTCL1, LAMB1, TPM3, GOLGA2, PFKP

Decreased expression (100):
- TMSB10 (thymosin beta 10)
- HSPA5 (heat shock protein family A (Hsp70) member 5)
- S100A10 (S100 calcium binding protein A10)
- GAPDH (glyceraldehyde-3-phosphate dehydrogenase)
- MT2A (metallothionein 2A)
- SPARC (secreted protein acidic and cysteine rich)
- VIM (vimentin)
- IFITM3 (interferon induced transmembrane protein 3)
- IFIT2 (interferon induced protein with tetratricopeptide repeats 2)
- IFIT3 (interferon induced protein with tetratricopeptide repeats 3)
- ISG15 (ISG15 ubiquitin like modifier)
- RSAD2 (radical S-adenosyl methionine domain containing 2)
- S100A6 (S100 calcium binding protein A6)
- TAX1BP1 (Tax1 binding protein 1)
- PTMA (prothymosin alpha)
- SAMD9 (sterile alpha motif domain containing 9)
- FTL (ferritin light chain)
- HSPB1 (heat shock protein family B (small) member 1)
- RPLP1 (ribosomal protein lateral stalk subunit P1)
- RPL35A (ribosomal protein L35a)
- HSP90AA1 (heat shock protein 90 alpha family class A member 1)
- RPS8 (ribosomal protein S8)
- DIRAS3 (DIRAS family GTPase 3)
- FN1 (fibronectin 1)
- RPL23 (ribosomal protein L23)
- SLC38A1 (solute carrier family 38 member 1)
- LMNA (lamin A/C)
- RPS19 (ribosomal protein S19)
- CDH13 (cadherin 13)
- TPT1 (tumor protein, translationally-controlled 1)
- RPL28 (ribosomal protein L28)
- TPM1 (tropomyosin 1)
- B2M (beta-2-microglobulin)
- RPS6 (ribosomal protein S6)
- WARS1 (tryptophanyl-tRNA synthetase 1)
- IFIH1 (interferon induced with helicase C domain 1)
- RPL12 (ribosomal protein L12)
- RPL36 (ribosomal protein L36)
- PFN1 (profilin 1)
- POTEF (POTE ankyrin domain family member F)
- RACK1 (receptor for activated C kinase 1)
- RPS14 (ribosomal protein S14)
- MARCKS (myristoylated alanine rich protein kinase C substrate)
- RPLP2 (ribosomal protein lateral stalk subunit P2)
- IFITM1 (interferon induced transmembrane protein 1)
- ZFP36L1 (ZFP36 like 1 zinc finger CCCH-type)
- HLA-B (major histocompatibility complex, class I, B)
- SUCNR1 (succinate receptor 1)
- OASL (2'-5'-oligoadenylate synthetase like)
- RPL19 (ribosomal protein L19)
- SEC61G (SEC61 translocon subunit gamma)
- CCL5 (C-C motif chemokine ligand 5)
- RPL35 (ribosomal protein L35)
- LGALS1 (galectin 1)
- ZC3HAV1 (zinc finger CCCH-type containing, antiviral 1)
- RPL34 (ribosomal protein L34)
- MEIS2 (Meis homeobox 2)
- S100A11 (S100 calcium binding protein A11)
- IFI6 (interferon alpha inducible protein 6)
- DKK1 (dickkopf Wnt signaling pathway inhibitor 1)
- PPDPF (pancreatic progenitor cell differentiation and proliferation factor)
- PARP14 (poly(ADP-ribose) polymerase family member 14)
- IL7R (interleukin 7 receptor)
- MED13L (mediator complex subunit 13L)
- IRF1 (interferon regulatory factor 1)
- PSMA7 (proteasome 20S subunit alpha 7)
- RPS27 (ribosomal protein S27)
- MAP1B (microtubule associated protein 1B)
- LRRC17 (leucine rich repeat containing 17)
- CSTB (cystatin B)
- MX2 (MX dynamin like GTPase 2)
- S100A4 (S100 calcium binding protein A4)
- RPS24 (ribosomal protein S24)
- RRBP1 (ribosome binding protein 1)
- RPS27A (ribosomal protein S27a)
- CYB5R3 (cytochrome b5 reductase 3)
- RPL37A (ribosomal protein L37a)
- IER3 (immediate early response 3)
- SRPK2 (SRSF protein kinase 2)
- WSB1 (WD repeat and SOCS box containing 1)
- USP14 (ubiquitin specific peptidase 14)
- RPL31 (ribosomal protein L31)
- RPL27 (ribosomal protein L27)
- GARS1 (glycyl-tRNA synthetase 1)
- TENM3 (teneurin transmembrane protein 3)
- IGFBP6 (insulin like growth factor binding protein 6)
- IFI27 (interferon alpha inducible protein 27)
- S100A9 (S100 calcium binding protein A9)
- MYL12B (myosin light chain 12B)
- CKAP4 (cytoskeleton associated protein 4)
- AHNAK (AHNAK nucleoprotein)
- RPS21 (ribosomal protein S21)
- RPS15 (ribosomal protein S15)
- STAT1 (signal transducer and activator of transcription 1)
- KRT18 (keratin 18)
- ADAM9 (ADAM metallopeptidase domain 9)
- SH3BGRL3 (SH3 domain binding glutamate rich protein like 3)
- NUPR1 (nuclear protein 1, transcriptional regulator)
- SLC7A11 (solute carrier family 7 member 11)
- RPS5 (ribosomal protein S5)
